Organism: Homo sapiens
Source: Harmonizome dataset Tahoe Therapeutics Tahoe 100M Perturbation Atlas
Set type: drug perturbation
Association: gene-drug perturbation associations by differential expression of gene following drug perturbation
Measurement: gene expression by RNA-seq

Increased expression (100):
- MT2A (metallothionein 2A)
- PM20D1 (peptidase M20 domain containing 1)
- AKAP12 (A-kinase anchoring protein 12)
- GRAMD1B (GRAM domain containing 1B)
- RPS6 (ribosomal protein S6)
- WAC (WW domain containing adaptor with coiled-coil)
- RBM25 (RNA binding motif protein 25)
- ITGA2 (integrin subunit alpha 2)
- RPS29 (ribosomal protein S29)
- SLC38A2 (solute carrier family 38 member 2)
- KTN1 (kinectin 1)
- RPLP1 (ribosomal protein lateral stalk subunit P1)
- GPRC5A (G protein-coupled receptor class C group 5 member A)
- TERF2IP (TERF2 interacting protein)
- USP36 (ubiquitin specific peptidase 36)
- MED13 (mediator complex subunit 13)
- RICTOR (RPTOR independent companion of MTOR complex 2)
- ARIH1 (ariadne RBR E3 ubiquitin protein ligase 1)
- NFAT5 (nuclear factor of activated T cells 5)
- SLC2A3 (solute carrier family 2 member 3)
- RPL35A (ribosomal protein L35a)
- FBXO11 (F-box protein 11)
- WWOX (WW domain containing oxidoreductase)
- NEDD4L (NEDD4 like E3 ubiquitin protein ligase)
- PLOD2 (procollagen-lysine,2-oxoglutarate 5-dioxygenase 2)
- LOC102724023 (glutamine amidotransferase class 1 domain containing 3B)
- ZSWIM6 (zinc finger SWIM-type containing 6)
- GBE1 (1,4-alpha-glucan branching enzyme 1)
- NR4A2 (nuclear receptor subfamily 4 group A member 2)
- PUM2 (pumilio RNA binding family member 2)
- MAP4K4 (mitogen-activated protein kinase kinase kinase kinase 4)
- MCL1 (MCL1 apoptosis regulator, BCL2 family member)
- JMJD1C (jumonji domain containing 1C)
- MAP4K5 (mitogen-activated protein kinase kinase kinase kinase 5)
- PRRC2C (proline rich coiled-coil 2C)
- RPS8 (ribosomal protein S8)
- BCAR3 (BCAR3 adaptor protein, NSP family member)
- NIPBL (NIPBL cohesin loading factor)
- PHLDB2 (pleckstrin homology like domain family B member 2)
- GPHN (gephyrin)
- PABPC1 (poly(A) binding protein cytoplasmic 1)
- ZC3HAV1 (zinc finger CCCH-type containing, antiviral 1)
- MT1X (metallothionein 1X)
- KCMF1 (potassium channel modulatory factor 1)
- RPS27 (ribosomal protein S27)
- ARID1B (AT-rich interaction domain 1B)
- SMURF2 (SMAD specific E3 ubiquitin protein ligase 2)
- DSCAM (DS cell adhesion molecule)
- HLA-A (major histocompatibility complex, class I, A)
- UBE2R2 (ubiquitin conjugating enzyme E2 R2)
- TSC22D2 (TSC22 domain family member 2)
- FLNB (filamin B)
- PHIP (PHIP subunit of CUL4-Ring ligase complex)
- TPR (translocated promoter region, nuclear basket protein)
- GOLGA4 (golgin A4)
- B2M (beta-2-microglobulin)
- MARCHF6 (membrane associated ring-CH-type finger 6)
- SETD5 (SET domain containing 5)
- PHLDA1 (pleckstrin homology like domain family A member 1)
- NCEH1 (neutral cholesterol ester hydrolase 1)
- STAT3 (signal transducer and activator of transcription 3)
- SVIL (supervillin)
- HSPD1 (heat shock protein family D (Hsp60) member 1)
- RABGEF1 (RAB guanine nucleotide exchange factor 1)
- BMP6 (bone morphogenetic protein 6)
- KPNA4 (karyopherin subunit alpha 4)
- EIF2S2 (eukaryotic translation initiation factor 2 subunit beta)
- MLLT10 (MLLT10 histone lysine methyltransferase DOT1L cofactor)
- ATP11A (ATPase phospholipid transporting 11A)
- ITCH (itchy E3 ubiquitin protein ligase)
- NEK7 (NIMA related kinase 7)
- PDE10A (phosphodiesterase 10A)
- PFDN2 (prefoldin subunit 2)
- TIMP1 (TIMP metallopeptidase inhibitor 1)
- TBC1D8 (TBC1 domain family member 8)
- RBM6 (RNA binding motif protein 6)
- SOS2 (SOS Ras/Rho guanine nucleotide exchange factor 2)
- RNF145 (ring finger protein 145)
- CHD1 (chromodomain helicase DNA binding protein 1)
- WWTR1 (WW domain containing transcription regulator 1)
- WDR43 (WD repeat domain 43)
- SRPK2 (SRSF protein kinase 2)
- RPL28 (ribosomal protein L28)
- ACTG1 (actin gamma 1)
- WNK1 (WNK lysine deficient protein kinase 1)
- EXT1 (exostosin glycosyltransferase 1)
- MATR3 (matrin 3)
- EIF1 (eukaryotic translation initiation factor 1)
- YLPM1 (YLP motif containing 1)
- RPS20 (ribosomal protein S20)
- WSB1 (WD repeat and SOCS box containing 1)
- SLC25A3 (solute carrier family 25 member 3)
- RAB3GAP1 (RAB3 GTPase activating protein catalytic subunit 1)
- HNRNPM (heterogeneous nuclear ribonucleoprotein M)
- CSNK1A1 (casein kinase 1 alpha 1)
- SLMAP (sarcolemma associated protein)
- APLP2 (amyloid beta precursor like protein 2)
- ITGB5 (integrin subunit beta 5)
- MARK3 (microtubule affinity regulating kinase 3)
- TRPC4AP (transient receptor potential cation channel subfamily C member 4 associated protein)

Decreased expression (100):
ROBO2 GAPDH ERO1A TMSB10 FTH1 FTL THSD4 NQO1 AHNAK RPS4Y1 ASPH FGB LDHA HSP90AB1 BICC1 TM4SF1 APP S100A6 RPL19 HSPA5 VIM TPM3 UBC SAMD4A ITGB1
HNRNPA2B1 DYNC1H1 SHANK2 ENO1 SOD2 SPTBN1 PYGL NEGR1 DST OSMR LANCL1 MAML3 DOCK4 DENND4A CXCL8 YWHAZ EEF2 HSPA8 HDLBP RPS27A FLNA YBX1 ANXA2 MKLN1 UTRN
TFPI2 CALM2 CMIP PTP4A1 HSP90AA1 POTEF KCNMA1 PFN1 EHBP1 TAGLN2 MACF1 THBS1 NPM1 RAD21 EDIL3 TPM1 IQGAP1 BIRC3 SCD CALR CANX ADGRG6 CLDN1 DYNC1LI2 AHNAK2
CFLAR AHR YWHAE SEMA3A IGFBP4 TOP2A TTC28 GLIS3 TPM4 LOC112694756 BABAM2 CFDP1 RHOA SLC35F3 ARL6IP1 VCL TUBA1B ATP5F1B RACK1 SDC4 SYNE2 ANLN SPDYA RPL4 BLTP2

Set: Lenalidomide (hemihydrate)_NCI-H2030
Lenalidomide (hemihydrate) perturbation in NCI-H2030 cell line (Tahoe Therapeutics)
